Organism: Homo sapiens
Source: Harmonizome dataset NIBR DRUG-seq U2OS MoA Box Gene Expression Profiles
Set type: drug perturbation
Association: gene-drug perturbation associations by differential expression of gene following drug perturbation
Measurement: gene expression by RNA-seq

Increased expression (15):
- RHOG (ras homolog family member G)
- PKIG (cAMP-dependent protein kinase inhibitor gamma)
- EIF4EBP1 (eukaryotic translation initiation factor 4E binding protein 1)
- TIMM44 (translocase of inner mitochondrial membrane 44)
- EIF5AL1 (eukaryotic translation initiation factor 5A like 1)
- COX8A (cytochrome c oxidase subunit 8A)
- MZT2A (mitotic spindle organizing protein 2A)
- SNRPB (small nuclear ribonucleoprotein polypeptides B and B1)
- TUBB (tubulin beta class I)
- ENAM (enamelin)
- HSPB1 (heat shock protein family B (small) member 1)
- MZT2B (mitotic spindle organizing protein 2B)
- NCAPD2 (non-SMC condensin I complex subunit D2)
- LSM7 (LSM7 homolog, U6 small nuclear RNA and mRNA degradation associated)
- TPM2 (tropomyosin 2)

Decreased expression (21):
- SRSF3 (serine and arginine rich splicing factor 3)
- PDIA6 (protein disulfide isomerase family A member 6)
- RPS12 (ribosomal protein S12)
- TIAL1 (TIA1 cytotoxic granule associated RNA binding protein like 1)
- NR2C2 (nuclear receptor subfamily 2 group C member 2)
- PPA1 (inorganic pyrophosphatase 1)
- RAB32 (RAB32, member RAS oncogene family)
- MCM3 (minichromosome maintenance complex component 3)
- KIF4A (kinesin family member 4A)
- SUCLG1 (succinate-CoA ligase GDP/ADP-forming subunit alpha)
- NCBP2AS2 (NCBP2 antisense 2 (head to head))
- RNMT (RNA guanine-7 methyltransferase)
- RGL2 (ral guanine nucleotide dissociation stimulator like 2)
- SFPQ (splicing factor proline and glutamine rich)
- HLA-B (major histocompatibility complex, class I, B)
- TRIM5 (tripartite motif containing 5)
- ERCC8 (ERCC excision repair 8, CSA ubiquitin ligase complex subunit)
- MAGEA3 (MAGE family member A3)
- TM2D2 (TM2 domain containing 2)
- BEX4 (brain expressed X-linked 4)
- AUNIP (aurora kinase A and ninein interacting protein)

Gene list: BC-56-WO88_0.1uM
Dose=0.1uM, (E)-3-(2-(6-methylpyridin-2-yl)ethynyl)cyclohex-2-enone O-methyl oxime, mgluR5 Antagonists targeting GRM5 (Novartis, 11481862)
Link: https://pubchem.ncbi.nlm.nih.gov/compound/11481862
